# GPT

Organism: Homo sapiens
Source: CM4AI KOLF21J CRISPRi Gene Perturbation Atlas, Harmonizome

Up-regulated genes (226):
ABCA4, ABCD2, ACE2, ACP2, ACSBG2, ADAMTSL5, ADGRA1, ADGRE3, ADH1A, ADRA1B, AGR3, AGXT2, ALG9, ALLC, APOC2, ART1, ASB4, ASPDH, ATG4A, B3GALT2, BHLHA9, BIRC3, BNC1, BTK, C1orf146,
C1orf162, C22orf31, C2CD4A, C7orf33, C8orf74, CALHM1, CARNS1, CCDC28B, CCR9, CD163, CD22, CD300LF, CETP, CGN, CHDH, CLEC19A, COL22A1, CPZ, CSF3, CSNK2A3, CSTA, CTDP1, CTSE, CTXND2, CXCR5,
CXCR6, CYP3A7, CYP4F12, DDIAS, DHRS9, DMRT2, DNASE1L2, DUOXA1, DYTN, EDEM2, EFCAB3, EFR3A, ENTPD8, EPB42, ERICH4, EXOC1L, FAM216A, FAM25G, FAM9B, FCMR, FFAR4, FGF21, FGFBP1, FMO2, FOXG1,
FZD6, GABBR1, GJB5, GJC2, GLRX3, GNRHR, GPKOW, GPR150, GRAP2, HFM1, HLA-DPA1, HSD3B2, IL22RA1, IP6K3, IQCE, IRF2BP1, IRX4, ISYNA1, ITPKA, JAML, KIAA1210, KIF4B, LOC112694756, LOC124903317, LOC124909439,
LPA, LRFN4, LRRC14B, LRRC72, LRSAM1, LRTM1, LYVE1, MAGEA2, MEIOB, MPZL3, MR1, MT1A, MUC22, MUCL3, MUSK, MYH3, MYL10, MYL3, MYPN, NAA16, NANOS3, NCR3, NECTIN2, NEU4, NEXN,
NHLRC2, NKAPL, NLRP6, NPAP1, NPPA, NPPB, NRTN, NTRK2, NUTM2F, NWD2, OIT3, OLR1, OR14A2, OR5P3, OR8G5, OSR1, PABIR2, PARD3B, PCDHGA2, PDILT, PHGR1, PJVK, PKNOX1, PLA1A, PLA2G5,
PLD1, PNMA5, POTEE, PRKCH, PRPS2, PSD, PSMA8, R3HDML, RAD9B, RAX, RBM7, REN, RGPD6, RIN1, RIOX1, RIPK3, RNF168, RTCB, SCAMP2, SCARA5, SCPEP1, SCUBE3, SETD2, SLC39A2, SLC45A2,
SLC46A3, SLC50A1, SLC5A7, SLC6A13, SLC6A2, SLFN12L, SMIM5, SMKR1, SNAI2, SPATA31G1, SPATA9, SPATS1, SPDYC, SPMIP1, SSTR2, STRA8, STX6, TAF1A, TAL2, TBC1D10C, TBC1D9, TCHH, TCP11, TCP11X2, TGFB3,
TLR8, TMEM176B, TMEM235, TMEM236, TMEM242, TMEM88, TMIGD2, TMOD4, TMPRSS11D, TPSB2, TPTE, TRIM15, TRIM24, TRIM42, TSHZ2, TUBA3D, TXNDC5, UBE2QL1, VAV2, VMO1, VSIG10L2, YIPF1, ZBTB24, ZFP62, ZNF441,
ZNF607
